VDR KO MOUSE GSE2421 CREEDSID GENE 1153
Mus musculus, Enrichr library TF Perturbations Followed by Expression

Study: GSE2421
Set type: genes differentially expressed after knockdown, knockout, mutation or overexpression of the named gene
Resource: http://www.ncbi.nlm.nih.gov/geo/

Up-regulated or higher (241):
Abcg1, Adgre1, Aif1, Alox5ap, Anapc13, Anapc5, Apoe, Arl5a, Arpc2, Arpc5, Asah1, Atp13a2, Atrip, Bach1, Basp1, Bloc1s4, Bscl2, C1qa, C3ar1, Calm2, Capza2, Cbx4, Ccl5, Ccnl1, Ccr5,
Cd151, Cd302, Cd44, Cd47, Cd48, Cd53, Cd72, Cd74, Cd99, Cdipt, Cept1, Cggbp1, Chmp4b, Chmp5, Cited2, Clec4d, Clec7a, Clic1, Clk1, Cmip, Cmpk1, Cndp2, Coro1a, Csf1r, Cst3,
Ctsc, Ctss, Cxcl10, Cxcl16, Cxcl9, Cyb5a, Cyrib, Dek, Dnajc8, Efhd2, Eif3f, Enc1, Ero1a, Evi2a, Evi2b, Fabp5, Fcer1g, Fcgr2b, Fcgr4, Fermt3, Fgd2, Fgl2, Gas5, Gbp6, Gbp7,
Gclm, Glipr1, Glrx, Gng5, Gstp1, Gtpbp2, Hck, Hexb, Hprt1, Hsd17b11, Ifi209, Ifi44, Ifih1, Ifit1, Ifit2, Ifit3, Igf1, Il18bp, Il2rg, Irf1, Itgb5, Itm2b, Kcnn4, Lgals3bp, Lilrb4a,
Limd2, Lipa, Lpl, Lst1, Lyn, Mafb, Malat1, Marcks, Mbnl1, Mcl1, Mertk, Mgst1, Mmp14, Mpeg1, Ms4a7, Myl12b, Mylip, Nadk, Nrp1, Oaz1, Otulinl, P2ry6, Pabpn1, Pacsin2, Parp14,
Parp9, Pdgfc, Picalm, Pitpna, Plbd1, Pld4, Pnp, Ppt2, Prdx1, Psenen, Psmb10, Psmb8, Psmb9, Psme2, Tep1, Ptms, Ptpn18, Ptprc, Pttg1, Pxn, Rab8b, Rac1, Rap1b, Rassf5, Rbms1,
Reep5, Rheb, Rhob, Rhoq, Rnase4, Rnf130, Rnf149, Rpl13a, Rpl19, Rpl23, Rpl26, Rpl3, Rpl35a, Rpl36, Rpl37a, Rpl38, Rpl39, Rpl5, Rpl7, Rpl7a, Rpl9, Rps11, Rps12, Rps14, Rps15a,
Rps17, Rps20, Rps21, Rps23, Rps25, Rps28, Rps29, Rps4x, Rtn4, Rtp4, S100a11, S100a4, S100a6, Saraf, Sat1, Cd36, Sdcbp, Selenop, Selenot, Sem1, Serinc3, Serp1, Sft2d1, Sh3bgrl3, Shisa5,
Slc38a2, Snrpa, Snrpe, Snx5, Spi1, Srgn, Stat1, Sub1, Sumo2, Sun2, Tab2, Tceal9, Tgfbi, Themis2, Tifa, Timp2, Tlr2, Tm6sf1, Tma7, Tmem176b, Tmem243, Tmem68, Tmsb4x, Tnfaip2, Trafd1,
Tspo, Tuba1b, Txnip, Tyrobp, Ubc, Uba52, Unc93b1, Vamp8, Vdac1, Vim, Wnk1, Ypel3, Ywhab, Zbp1, Zdhhc14, Zyx

Down-regulated or lower (286):
Ap2s1 Mcfd2 C1qc Cd84 Pfn1 Timm23 Cope Eef2 Acod1 Ndufa8 Taldo1 Lamp1 Pebp1 Tagln2 Pla2g7 Fam20c Etfb Slc29a1 Gba1 Gadd45a Rps18 Plin2 Gpnmb Grn Litaf
Cstb Trem2 Rack1 Niban2 Atp6ap1 Hspa5 Hopx Hpcal1 Rragc Uqcr11 Vcp Polr2k C1qb Ramp1 Ccrl2 Cox6a1 Rpn1 Gm2a Smpdl3a Cenpa Idh1 Hmox1 Ckb Mroh1 Ndufa11
Eef1a1 Slc11a1 Rpl8 Galt Lgals1 P4hb Plxnb2 Gabarap B2m Tmem106a Spg21 Npc1 Ctsz Msrb1 Cox17 Mindy1 Wdr1 Comt Calr Ppt1 Rplp2 Snx10 C1qbp Cox8a Naglu
Slc38a1 Chchd2 Gns Itgax Atp5f1a Cd68 Ilk Uqcr10 Chchd2l2 Aplp2 Fam162a Psmb3 Bri3 Ifitm3 Tom1 Ptma Evl Cd52 Gabarapl1 Tcirg1 Prkar1a Atp5f1b Cox4i1 Psmc3 Npc2
Actb Atp6v1c1 Cd14 Aldoa Fau Cfl1 Ctsb Tent5c Tpp1 Creld2 Renbp Elp1 Cfp Mpc1 Hnrnpf Rac2 Gde1 Tbxas1 Arhgdia Gusb Aldh2 Samhd1 Micos10 Scarb2 Cyba
Rilpl2 Itgb2 Sulf2 Psmb5 Polr2l Tgm2 Ctsa Ppa1 Cebpb Ctsd Crip1 Atp5mc1 Atp5f1d Pld3 Aco2 Rps5 Cd300lf Dnmt3a Vps26a Stt3b Sbds Antkmt Lamp2 Ldha Hgsnat
Pkm Sema4d Cytip Rab7 Mfge8 Rplp1 Cct6a Slc25a5 Ucp2 Rpl12 Gpx4 Hint1 Cd82 Ddost Pcna Gbp2 Rcbtb2 Vps28 Gas6 Dhrs3 Myl6 Il5 Hsph1 Cox5b Rps3
Rpl41 Nucb1 Atp6v0e Ndufs3 Atp6v1f Ndufa13 Sec61g Rplp0 Psmb6 Fen1 Atp5f1c Ndufs7 Spp1 Gpr137b Capzb Mdh2 Anpep Lgals3 Irf8 Ccl4 Psmd8 Slamf8 Anxa4 Cd9 Vdac2
Rps2 Akr1a1 Chchd10 Cox6c Atp5mc3 C3 Gapdh Pdia3 Lgmn Ctnnb1 Pigq Bax Slamf9 St3gal5 Alas1 Atp6v1h Arpc1b Plk2 Gng12 Rpl27a Emp3 Pgk1 Tmbim6 Bsg Jdp2
Rpl10 Pabpc1 Ppdpf Ndufa1 Rnh1 Sdc3 Dpp7 Rpl6 Pi4ka Slc3a2 Ranbp1 Cerk Igf2r Tpi1 Actg1 Neat1 Rpl4 Lrp1 Psap Pgam1 Lat2 Syngr1 Actr2 Esyt1 Nme2
Capg Smdt1 Mif Atp6v0d1 Hexa Cox5a Gdf15 H3f3b Ly86 Ctsh Ppib Atp5pf Atp6v1g1 Cd274 H2bc13 Peds1 Esd Rgs1 Actn4 Tmsb10 Ppia Sdhb Cyfip1 Atp1b3 Atp5f1e
Selenof P2rx4 Pmp22 Cox6b1 Psmd2 Ppp1ca Spcs2 Ndufc1 Nr2f6 Pdgfa Anxa5
